Organism: Homo sapiens
Source: Harmonizome dataset LINCS L1000 CMAP Chemical Perturbation Consensus Signatures
Set type: small molecule perturbation
Association: gene-small molecule associations by differential expression of gene following small molecule perturbation
Measurement: gene expression by L1000 assay

Increased expression (174):
SATB1, CXCL1, PLEK, ECHDC2, RGN, BTN3A1, CXCL6, SLC17A1, GIMAP4, GSPT2, GLYAT, SLC6A12, VCAM1, C2, STS, MYO1F, NYX, AOAH, PINLYP, FBXO28, PTPN4, CADPS2, ALDH9A1, ADGRL2, USP32P2,
XCL1, CELF2, TRIM58, TTC38, GOLPH3L, MYO9A, AMT, TMCC2, PRRG4, TTC13, KHDRBS3, ALOX5AP, EHHADH, AMACR, CSF2RB, KCNS3, S100PBP, SYNE1, GLG1, SELPLG, TMEM176B, INPP5B, IL18R1, TCP11, PTK2B,
SH3YL1, PDGFD, NKG7, FSCN3, SLC13A1, ACE2, ITGA4, XPNPEP2, TMEM176A, LEPROT, SACM1L, QPCT, SENP5, CERK, ZBTB38, NOX4, SRSF11, FEN1, METTL4, SYN3, SLC12A1, CHST4, CALCOCO1, BCL2L14, TEK,
CCL20, YARS2, COPS3, SLC13A3, EPB42, RAD17, PDZK1IP1, MSRA, IL18RAP, SFI1, HSPA2, LARS1, CHI3L1, PARP8, SPATS2, ANKRD13C-DT, ARMC8, PPFIBP1, CYRIA, SPATA6, SLCO4C1, TPMT, CLIC2, UBA7, RIN2,
ALG6, AURKA, REN, TSPAN12, TNFSF10, CDH6, WWOX, P2RY13, IRAG2, TARP, RNF144A, CKAP2, RNASE3, SEMA3A, CDC23, LCP2, CCDC28A, TRIM38, SLC4A1, NPHS2, PPP2R5E, PRPSAP2, PIK3CG, MAN2A2, NAV3,
FOLR3, RORA, FBXO34, PITPNC1, GIPC2, CETP, KCNMB2, VWA5A, NAT8B, RBPMS, ZNF148, FAM8A1, DENND3, SETD3, RABL3, TEX15, GAL3ST4, CDC27, TNFSF13, MICU2, ADAM30, EBI3, GOLGA8H, CST7, VPS33A,
FYB1, MMP9, NDN, SLC22A2, ITGAL, DPEP1, RPRM, BTN3A3, ARHGEF6, EPS15, KANK1, BBS9, MSH3, GZMA, AMMECR1, PLBD1, APBA2, KCNJ14, CLDN1, GUCY1B1, CCL5, APPBP2, TNFSF13B, STIL

Decreased expression (207):
SERTAD3, UGP2, CRIP2, ID1, SERPINB5, NPM3, SLC16A6, TBX1, ARF5, PDAP1, ID3, EFNB3, CRIP1, PLEC, PLEKHA6, MARK2, IL17RC, SCCPDH, CXCR5, ELOVL2, AMDHD2, EMP1, PLK3, DLX6, TMEM127,
SH3TC1, EPHB6, PRMT1, NOS3, STK24, KCNN4, TM4SF4, PPP4C, TRAK1, PCSK6, STK16, SLPI, PSCA, GPR35, DDT, ADCY2, PEX16, BATF, FLNA, CPS1, MKRN3, ERF, COPS8, MCL1, MRPL19,
HOXC13, NSMF, SYNPO2L, SLC20A1, AGPAT2, GCNT3, PKP3, TRAF4, FLNB, PRR4, DUSP2, SEC23IP, IGFBP3, MUC5B, DDA1, TMC7, UBIAD1, NT5C, RAB5IF, MAGEA12, SNRPB, PRSS3, SERPINE1, TFG, GTF2H4,
ZNF343, SGCA, EIF2B2, GLI2, SDF4, RRP7A, MXD4, SEPTIN9, AKT1, CAMK1D, CACNA1G, NKX3-2, S100A4, MDFI, AANAT, EIF2S2, PIGO, GJB3, PSMD8, SIGMAR1, TFF2, PMVK, EDN2, DNASE1L1, TAGLN2,
CCDC85C, TNFRSF4, SERHL2, ABR, SEC24B, OR1F2P, H2AC13, SERPINI2, FBXO40, ELOVL1, IL2, PJA1, FOXD1, CHRNA5, TXNL4A, CDC37, CD151, DDIT4, MUC5AC, CDA, XYLB, PLXNA2, SLURP1, UBE2M, AKR1B10,
ARL14, EHMT1, TOLLIP, POP1, NFKBIE, SERTAD2, MSX1, SNED1, H2AC14, AKR1C1, PGAP6, GMPPA, CCDC92, DOCK1, ADAM15, KRT36, DOK4, SLC39A4, PDIA5, FKBP10, CARD14, RGS10, MAVS, VAV2, UBE2I,
GPN2, CFAP44, ITPA, KALRN, MPDU1, CLUL1, ANGPT2, CLDN18, HSD17B2, RAN, PDCD6IP, SPOCK3, ZFHX4, PRKDC, FA2H, PAGE1, HR, SMARCC1, EIF1B, MYH7, SEC14L2, PYGO1, ST6GALNAC4, KAT8, SLC9D1,
PLA2G10, HDAC4, TNFAIP1, HTRA2, JPT2, AOPEP, AKR1C3, CIB1, AAMP, RAB40C, SFMBT1, WSB2, TOM1L2, SIPA1L3, COLGALT1, ENG, TIMM8B, CCT5, TLK1, AP4M1, RNASEH1, PPP1R3A, IDUA, LAD1, TMBIM1,
GRB14, NADK, GPR37, FN1, ABCC1, GLTP, DCTPP1

Gene list: BRD-A68949340
